Gene list: CPC012 SKB 24H-t7765-10.0
Species: Homo sapiens
Database: Enrichr library LINCS L1000 Chem Pert
Set type: genes differentially expressed after treatment with a drug or compound
Resource: https://clue.io/

Up-regulated or higher (84):
- ACP1 (acid phosphatase 1)
- ACP2 (acid phosphatase 2, lysosomal)
- ACTN2 (actinin alpha 2)
- ALG8 (ALG8 alpha-1,3-glucosyltransferase)
- AP2S1 (adaptor related protein complex 2 subunit sigma 1)
- APOBEC3B (apolipoprotein B mRNA editing enzyme catalytic subunit 3B)
- ART3 (ADP-ribosyltransferase 3 (inactive))
- ASB4 (ankyrin repeat and SOCS box containing 4)
- ATP11B (ATPase phospholipid transporting 11B (putative))
- ATP2C1 (ATPase secretory pathway Ca2+ transporting 1)
- BBLN (bublin coiled coil protein)
- C5 (complement C5)
- CALM1 (calmodulin 1)
- CASP6 (caspase 6)
- CCL25 (C-C motif chemokine ligand 25)
- CHST5 (carbohydrate sulfotransferase 5)
- CLCNKB (chloride voltage-gated channel Kb)
- COQ8A (coenzyme Q8A)
- CRTAP (cartilage associated protein)
- CYP1A2 (cytochrome P450 family 1 subfamily A member 2)
- DNAH3 (dynein axonemal heavy chain 3)
- DNM1L (dynamin 1L)
- EDA2R (ectodysplasin A2 receptor)
- EGF (epidermal growth factor)
- ELAVL1 (ELAV like RNA binding protein 1)
- ENSA (endosulfine alpha)
- ENTPD1 (ectonucleoside triphosphate diphosphohydrolase 1)
- EPAS1 (endothelial PAS domain protein 1)
- ERBB3 (erb-b2 receptor tyrosine kinase 3)
- FBN1 (fibrillin 1)
- FRS3 (fibroblast growth factor receptor substrate 3)
- FRZB (frizzled related protein)
- FSCN1 (fascin actin-bundling protein 1)
- GADD45A (growth arrest and DNA damage inducible alpha)
- GDI2 (GDP dissociation inhibitor 2)
- GGT1 (gamma-glutamyltransferase 1)
- GID8 (GID complex subunit 8 homolog)
- GPRASP1 (G protein-coupled receptor associated sorting protein 1)
- GREM2 (gremlin 2, DAN family BMP antagonist)
- GTSE1 (G2 and S-phase expressed 1)
- HNRNPH2 (heterogeneous nuclear ribonucleoprotein H2)
- HOXB8 (homeobox B8)
- IAPP (islet amyloid polypeptide)
- KAZALD1 (Kazal type serine peptidase inhibitor domain 1)
- KRT5 (keratin 5)
- LOXL1 (lysyl oxidase like 1)
- MAPKAPK5-AS1 (MAPKAPK5 antisense RNA 1)
- NRL (neural retina leucine zipper)
- NXT1 (nuclear transport factor 2 like export factor 1)
- OSER1 (oxidative stress responsive serine rich 1)
- PCK2 (phosphoenolpyruvate carboxykinase 2, mitochondrial)
- PKIG (cAMP-dependent protein kinase inhibitor gamma)
- PLCE1 (phospholipase C epsilon 1)
- PLXNA1 (plexin A1)
- PODXL (podocalyxin like)
- PPP1R14B (protein phosphatase 1 regulatory inhibitor subunit 14B)
- PPP2R5B (protein phosphatase 2 regulatory subunit B'beta)
- PPP2R5C (protein phosphatase 2 regulatory subunit B'gamma)
- PRKAG2 (protein kinase AMP-activated non-catalytic subunit gamma 2)
- RFX1 (regulatory factor X1)
- RPA2 (replication protein A2)
- RPL18 (ribosomal protein L18)
- RPP38 (ribonuclease P/MRP subunit p38)
- SFI1 (SFI1 centrin binding protein)
- SGF29 (SAGA complex associated factor 29)
- SIKE1 (suppressor of IKBKE 1)
- SIRT3 (sirtuin 3)
- SLC30A3 (solute carrier family 30 member 3)
- SLC3A2 (solute carrier family 3 member 2)
- SNAPC3 (small nuclear RNA activating complex polypeptide 3)
- SOX11 (SRY-box transcription factor 11)
- SQLE (squalene epoxidase)
- SYNGR3 (synaptogyrin 3)
- THAP11 (THAP domain containing 11)
- TMEM39B (transmembrane protein 39B)
- TPM1 (tropomyosin 1)
- UTP25 (UTP25 small subunit processome component)
- VEGFA (vascular endothelial growth factor A)
- WNT7A (Wnt family member 7A)
- WSB2 (WD repeat and SOCS box containing 2)
- XPNPEP2 (X-prolyl aminopeptidase 2)
- ZNF287 (zinc finger protein 287)
- ZNF821 (zinc finger protein 821)
- ZNF83 (zinc finger protein 83)

Down-regulated or lower (88):
DCAF8, HBB, KIFBP, CDC25A, ZSCAN12, DNASE1L3, CEACAM6, FRMPD4, ANKRA2, SH3BP5, ATP6V0A1, CABIN1, ARHGAP25, APBB2, WSB1, ABI2, BCLAF1, GRN, RUVBL1, COPS8, PTPRC, LHFPL6, CEACAM5, HAT1, PCCB,
DKC1, EXOG, EIF5A, CNOT8, ASAP3, SPP1, FAM149B1, TESK1, CIAPIN1, HLA-DMA, GSTM1, CLDN7, ABCC6, PRMT2IP, CADM4, ADO, APLNR, DYNC2LI1, HDAC6, DUSP3, AURKA, NPHS2, ARHGAP33, ABCA2, CACNB1,
AKIRIN2-AS1, GAPDH, DSG2, BEND5, CCR9, FOSL1, SUV39H1, ALX3, ZNHIT2, ZYX, EDRF1, SHC1, NCKAP1, CCL8, ATG3, NPHS1, BLCAP, DLG3, CREBL2, ARMC9, NUP133, ALDOB, IGFBP1, CPNE6, DECR2,
CALR, ZNF783, GTF3C2, IGHM, VPS26C, ATG4A, CA4, UTP14A, CENPS, EIF4E2, CLEC7A, ERG, LINC01565
